L-Eflornithine (monohydrochloride)_NCI-H2122
Homo sapiens, Harmonizome dataset Tahoe Therapeutics Tahoe 100M Perturbation Atlas

L-Eflornithine (monohydrochloride) perturbation in NCI-H2122 cell line (Tahoe Therapeutics)

Set type: drug perturbation
Association: gene-drug perturbation associations by differential expression of gene following drug perturbation
Measurement: gene expression by RNA-seq

Increased expression (100):
- GAPDH (glyceraldehyde-3-phosphate dehydrogenase)
- FN1 (fibronectin 1)
- AKAP12 (A-kinase anchoring protein 12)
- HSP90B1 (heat shock protein 90 beta family member 1)
- VIM (vimentin)
- HSPA5 (heat shock protein family A (Hsp70) member 5)
- NDRG1 (N-myc downstream regulated 1)
- MT2A (metallothionein 2A)
- SERPINE1 (serpin family E member 1)
- HSP90AB1 (heat shock protein 90 alpha family class B member 1)
- DSCAM (DS cell adhesion molecule)
- GPC6 (glypican 6)
- FTL (ferritin light chain)
- ELL2 (elongation factor for RNA polymerase II 2)
- EIF1 (eukaryotic translation initiation factor 1)
- TMSB10 (thymosin beta 10)
- ENO1 (enolase 1)
- RTN4 (reticulon 4)
- GBE1 (1,4-alpha-glucan branching enzyme 1)
- ACTG1 (actin gamma 1)
- ERRFI1 (ERBB receptor feedback inhibitor 1)
- LDHA (lactate dehydrogenase A)
- NAMPT (nicotinamide phosphoribosyltransferase)
- ZNF292 (zinc finger protein 292)
- PLOD2 (procollagen-lysine,2-oxoglutarate 5-dioxygenase 2)
- TPT1 (tumor protein, translationally-controlled 1)
- RPS16 (ribosomal protein S16)
- PRKCA (protein kinase C alpha)
- ATXN1 (ataxin 1)
- UBR5 (ubiquitin protein ligase E3 component n-recognin 5)
- P4HA1 (prolyl 4-hydroxylase subunit alpha 1)
- YWHAZ (tyrosine 3-monooxygenase/tryptophan 5-monooxygenase activation protein zeta)
- VCL (vinculin)
- NAP1L1 (nucleosome assembly protein 1 like 1)
- RPLP1 (ribosomal protein lateral stalk subunit P1)
- CD44 (CD44 molecule (IN blood group))
- DIAPH2 (diaphanous related formin 2)
- MCTP1 (multiple C2 and transmembrane domain containing 1)
- KMT2E (lysine methyltransferase 2E (inactive))
- TRIO (trio Rho guanine nucleotide exchange factor)
- BIRC6 (baculoviral IAP repeat containing 6)
- RBM39 (RNA binding motif protein 39)
- APP (amyloid beta precursor protein)
- STC1 (stanniocalcin 1)
- PLAUR (plasminogen activator, urokinase receptor)
- UACA (uveal autoantigen with coiled-coil domains and ankyrin repeats)
- GARS1 (glycyl-tRNA synthetase 1)
- IQGAP1 (IQ motif containing GTPase activating protein 1)
- FAM162A (family with sequence similarity 162 member A)
- OGA (O-GlcNAcase)
- ERO1A (endoplasmic reticulum oxidoreductase 1 alpha)
- ELOF1 (elongation factor 1)
- GOLGA4 (golgin A4)
- YBX1 (Y-box binding protein 1)
- ANO6 (anoctamin 6)
- CXCL8 (C-X-C motif chemokine ligand 8)
- PDE10A (phosphodiesterase 10A)
- CANX (calnexin)
- ASCC3 (activating signal cointegrator 1 complex subunit 3)
- SFTPA2 (surfactant protein A2)
- RPS6 (ribosomal protein S6)
- PRRC2C (proline rich coiled-coil 2C)
- KDM5B (lysine demethylase 5B)
- NALF1 (NALCN channel auxiliary factor 1)
- PGK1 (phosphoglycerate kinase 1)
- TANC2 (tetratricopeptide repeat, ankyrin repeat and coiled-coil containing 2)
- PDIA3 (protein disulfide isomerase family A member 3)
- SND1 (staphylococcal nuclease and tudor domain containing 1)
- PABPC1 (poly(A) binding protein cytoplasmic 1)
- ARHGEF12 (Rho guanine nucleotide exchange factor 12)
- RPS3 (ribosomal protein S3)
- PNISR (PNN interacting serine and arginine rich protein)
- PKM (pyruvate kinase M1/2)
- WDR45B (WD repeat domain 45B)
- FNDC3B (fibronectin type III domain containing 3B)
- KMT2C (lysine methyltransferase 2C)
- HOOK2 (hook microtubule tethering protein 2)
- EIF4A1 (eukaryotic translation initiation factor 4A1)
- DSTN (destrin, actin depolymerizing factor)
- FAM13A (family with sequence similarity 13 member A)
- RPLP2 (ribosomal protein lateral stalk subunit P2)
- SPTBN1 (spectrin beta, non-erythrocytic 1)
- FBXO11 (F-box protein 11)
- RPL23 (ribosomal protein L23)
- RABGEF1 (RAB guanine nucleotide exchange factor 1)
- SIK3 (SIK family kinase 3)
- CNOT2 (CCR4-NOT transcription complex subunit 2)
- RAB7A (RAB7A, member RAS oncogene family)
- ERC2 (ELKS/RAB6-interacting/CAST family member 2)
- KDM3A (lysine demethylase 3A)
- RPL12 (ribosomal protein L12)
- SEC31A (SEC31 homolog A, COPII component)
- RAB1A (RAB1A, member RAS oncogene family)
- ELF2 (E74 like ETS transcription factor 2)
- RLF (RLF zinc finger)
- TPI1 (triosephosphate isomerase 1)
- SLC2A13 (solute carrier family 2 member 13)
- PPP2R2A (protein phosphatase 2 regulatory subunit Balpha)
- MORF4L2 (mortality factor 4 like 2)
- MYO10 (myosin X)

Decreased expression (100):
ELF3 GRB10 MUC16 ATOSA CEMIP ETS2 SEMA3C CEACAM6 KRT17 BACE2 GPCPD1 ANTXR2 CEACAM5 SAMD4A KIF13B MGAT5 LMO7 CYP3A5 SLC7A2 KYNU RBM47 RAB11FIP1 LAMB3 ANKRD36C EIF4A3
PNN STEAP4 TGFA SCEL F3 AKR1C1 INPP4B NEBL HS2ST1 TMPRSS4 LPGAT1 LGALS3 SYNE2 MBOAT2 FAM107B TJP2 LAMC2 EXOC6B UBR3 SPNS2 CXXC1 SLC6A14 ISG20 TMOD3 VEZT
GCC2 RNF213 SLK STX18 CLDN7 SOX4 SEMA4B SYT1 NEMF SQSTM1 PPP2R2C AGFG1 TCF7L2 GPATCH2L HS6ST3 CYP1B1 MAST4 CATSPERB PDE4D PLEC BRIP1 TXNRD1 ATP2A2 SAMD9 CA12
SPPL3 SVIL PMAIP1 ABCG1 RCOR1 ZSWIM6 RIGI JUN ARL15 ARHGAP21 IRAK2 USP34 SAMD12 PSMD2 MYO1D ADAR NSD1 APBB2 SLC2A1 S100A9 EIF2AK2 C6orf132 GLCCI1 BCAS3 OSBPL10
